# aztreonam

Organism: Homo sapiens
Source: Harmonizome dataset LINCS L1000 CMAP Chemical Perturbation Consensus Signatures
Set type: small molecule perturbation
Association: gene-small molecule associations by differential expression of gene following small molecule perturbation
Measurement: gene expression by L1000 assay

Increased expression (2):
- SNAP25 (synaptosome associated protein 25)
- GLI2 (GLI family zinc finger 2)

Decreased expression (1):
NR3C1
